# Berbamine (dihydrochloride)_NCI-H661

Organism: Homo sapiens
Source: Harmonizome dataset Tahoe Therapeutics Tahoe 100M Perturbation Atlas
Set type: drug perturbation
Association: gene-drug perturbation associations by differential expression of gene following drug perturbation
Measurement: gene expression by RNA-seq

Berbamine (dihydrochloride) perturbation in NCI-H661 cell line (Tahoe Therapeutics)

Increased expression (100):
HDAC9, IMMP2L, TRPS1, CDH10, THBS1, FNDC3B, HSPD1, HNRNPA2B1, DYRK1A, ZNF608, DST, RALGAPA1, TRIO, DSCAM, HSP90AB1, ARID1B, SEMA3A, SEMA3D, ROBO1, EMP1, SEMA3C, SF3B1, NCOA2, USP9X, SMC4,
HNRNPH1, NFAT5, STAT1, ZSWIM6, MYO10, YES1, STAG2, NTM, UBR5, SAMD4A, DHX36, CSDE1, CRISPLD1, MYOF, EZH2, OGA, AFF4, TSC22D2, SRPK2, SFPQ, USP25, BZW1, EIF4H, PCDH17, TTC28,
ZEB2, SHROOM3, RAPGEF2, RASAL2, ARFGEF2, PRKD1, CKAP5, CCT6A, DNAJC1, CENPE, RCOR1, FAM171B, SND1, ZNF217, DDX3X, PHF3, SCFD1, PRKAG2, NDRG1, SIPA1L1, SRP72, AP2B1, USP53, CDH6, GASK1B,
CNOT4, GLO1, CUL4B, SESN1, CHD1, HIVEP2, RARS1, MARCHF7, CLTC, CERT1, PDE3A, FLNA, KIF11, HNRNPR, LIN28B, DYNC1H1, HNRNPU, ITPRID2, ATP5F1A, PAXBP1, ACSL3, DYM, PUM2, PPFIBP1, NPM1

Decreased expression (100):
- VIM (vimentin)
- CADM2 (cell adhesion molecule 2)
- COL11A1 (collagen type XI alpha 1 chain)
- TMSB10 (thymosin beta 10)
- RPS8 (ribosomal protein S8)
- RPS16 (ribosomal protein S16)
- RPS6 (ribosomal protein S6)
- MDK (midkine)
- COL1A2 (collagen type I alpha 2 chain)
- ITGAV (integrin subunit alpha V)
- RPL35A (ribosomal protein L35a)
- CTNNA2 (catenin alpha 2)
- NUCKS1 (nuclear casein kinase and cyclin dependent kinase substrate 1)
- MAP4 (microtubule associated protein 4)
- ERBB4 (erb-b2 receptor tyrosine kinase 4)
- PFN1 (profilin 1)
- ATP5F1B (ATP synthase F1 subunit beta)
- RPL23 (ribosomal protein L23)
- GNAS (GNAS complex locus)
- PTMA (prothymosin alpha)
- TPT1 (tumor protein, translationally-controlled 1)
- MARCKS (myristoylated alanine rich protein kinase C substrate)
- POTEF (POTE ankyrin domain family member F)
- WSB1 (WD repeat and SOCS box containing 1)
- FBXO17 (F-box protein 17)
- SMYD3 (SET and MYND domain containing 3)
- LAMC1 (laminin subunit gamma 1)
- RPS13 (ribosomal protein S13)
- RPL5 (ribosomal protein L5)
- THOC2 (THO complex subunit 2)
- RPL37A (ribosomal protein L37a)
- PGK1 (phosphoglycerate kinase 1)
- B2M (beta-2-microglobulin)
- SERF2 (small EDRK-rich factor 2)
- CNRIP1 (cannabinoid receptor interacting protein 1)
- RPLP1 (ribosomal protein lateral stalk subunit P1)
- SYT1 (synaptotagmin 1)
- PRRC2C (proline rich coiled-coil 2C)
- GNB1 (G protein subunit beta 1)
- GAPDH (glyceraldehyde-3-phosphate dehydrogenase)
- WASF2 (WASP family member 2)
- MYL12B (myosin light chain 12B)
- SLIT2 (slit guidance ligand 2)
- GPC3 (glypican 3)
- RPL31 (ribosomal protein L31)
- IRF2BP2 (interferon regulatory factor 2 binding protein 2)
- HS3ST5 (heparan sulfate-glucosamine 3-sulfotransferase 5)
- RPL12 (ribosomal protein L12)
- RPS12 (ribosomal protein S12)
- BMPR2 (bone morphogenetic protein receptor type 2)
- RHOA (ras homolog family member A)
- ENAH (ENAH actin regulator)
- S100A9 (S100 calcium binding protein A9)
- HSPB1 (heat shock protein family B (small) member 1)
- RAB2A (RAB2A, member RAS oncogene family)
- P4HB (prolyl 4-hydroxylase subunit beta)
- KMT2A (lysine methyltransferase 2A)
- SNX6 (sorting nexin 6)
- PCDH9 (protocadherin 9)
- UBE2K (ubiquitin conjugating enzyme E2 K)
- RIMS2 (regulating synaptic membrane exocytosis 2)
- SIPA1L3 (signal induced proliferation associated 1 like 3)
- SOX2 (SRY-box transcription factor 2)
- RPS14 (ribosomal protein S14)
- PCLO (piccolo presynaptic cytomatrix protein)
- S100A10 (S100 calcium binding protein A10)
- COL3A1 (collagen type III alpha 1 chain)
- PARD3B (par-3 family cell polarity regulator beta)
- FTL (ferritin light chain)
- EXOC4 (exocyst complex component 4)
- RAD51B (RAD51 paralog B)
- NAP1L1 (nucleosome assembly protein 1 like 1)
- PDE4D (phosphodiesterase 4D)
- RPS3 (ribosomal protein S3)
- TENM3 (teneurin transmembrane protein 3)
- P4HA1 (prolyl 4-hydroxylase subunit alpha 1)
- RPLP2 (ribosomal protein lateral stalk subunit P2)
- EIF1 (eukaryotic translation initiation factor 1)
- PHIP (PHIP subunit of CUL4-Ring ligase complex)
- RPL36A (ribosomal protein L36a)
- HCN1 (hyperpolarization activated cyclic nucleotide gated potassium channel 1)
- YBX1 (Y-box binding protein 1)
- XIAP (X-linked inhibitor of apoptosis)
- EIF4G3 (eukaryotic translation initiation factor 4 gamma 3)
- RPL19 (ribosomal protein L19)
- ZFP36L1 (ZFP36 like 1 zinc finger CCCH-type)
- BPTF (bromodomain PHD finger transcription factor)
- RPS24 (ribosomal protein S24)
- PPDPF (pancreatic progenitor cell differentiation and proliferation factor)
- NR2F1 (nuclear receptor subfamily 2 group F member 1)
- BSG (basigin (Ok blood group))
- ARHGAP24 (Rho GTPase activating protein 24)
- MAP1LC3B (microtubule associated protein 1 light chain 3 beta)
- ACTG1 (actin gamma 1)
- KHDRBS1 (KH RNA binding domain containing, signal transduction associated 1)
- FOXK1 (forkhead box K1)
- BRD4 (bromodomain containing 4)
- RPL37 (ribosomal protein L37)
- PSMA7 (proteasome 20S subunit alpha 7)
- RPS19 (ribosomal protein S19)
